AC-42-LW33_10uM
Homo sapiens, Harmonizome dataset NIBR DRUG-seq U2OS MoA Box Gene Expression Profiles

Dose=10uM, (S)-3-[4-(4-chloro-phenoxy)-phenyl]-1-(2-methanesulfonyl-ethyl)-4-(3-trifluoromethyl-phenyl)-imidazolidin-2-one (Novartis, 44517931)

Link: https://pubchem.ncbi.nlm.nih.gov/compound/44517931
Set type: drug perturbation
Association: gene-drug perturbation associations by differential expression of gene following drug perturbation
Measurement: gene expression by RNA-seq

Increased expression (7):
ALDH7A1, VIM, EIF3F, MYL2, RPS28, TRMT112, EIF4EBP1

Decreased expression (1):
- CPTP (ceramide-1-phosphate transfer protein)
